# CPC006 SW620 6H-tyrphostin ag 1478-56.78

Organism: Homo sapiens
Source: Enrichr library LINCS L1000 Chem Pert
Set type: genes differentially expressed after treatment with a drug or compound
Resource: https://clue.io/

Up-regulated or higher (112):
- ABHD4 (abhydrolase domain containing 4, N-acyl phospholipase B)
- ADCY2 (adenylate cyclase 2)
- ADCYAP1 (adenylate cyclase activating polypeptide 1)
- ADH5 (alcohol dehydrogenase 5 (class III), chi polypeptide)
- AKR1C2 (aldo-keto reductase family 1 member C2)
- ALDH1A3 (aldehyde dehydrogenase 1 family member A3)
- ALG12 (ALG12 alpha-1,6-mannosyltransferase)
- ANP32A (acidic nuclear phosphoprotein 32 family member A)
- AP2S1 (adaptor related protein complex 2 subunit sigma 1)
- APOC4 (apolipoprotein C4)
- ARHGAP35 (Rho GTPase activating protein 35)
- ARID4B (AT-rich interaction domain 4B)
- ASRGL1 (asparaginase and isoaspartyl peptidase 1)
- ATP11A (ATPase phospholipid transporting 11A)
- ATP11B (ATPase phospholipid transporting 11B (putative))
- ATXN2L (ataxin 2 like)
- BAX (BCL2 associated X, apoptosis regulator)
- BIRC2 (baculoviral IAP repeat containing 2)
- BRD3OS (BRD3 opposite strand)
- BTN3A2 (butyrophilin subfamily 3 member A2)
- C2CD5 (C2 calcium dependent domain containing 5)
- C5 (complement C5)
- CACYBP (calcyclin binding protein)
- CAPN10 (calpain 10)
- CAPN9 (calpain 9)
- CASP1 (caspase 1)
- CASP5 (caspase 5)
- CBLL1 (Cbl proto-oncogene like 1)
- CCL25 (C-C motif chemokine ligand 25)
- CCND2 (cyclin D2)
- CCR1 (C-C motif chemokine receptor 1)
- CD209 (CD209 molecule)
- CDH3 (cadherin 3)
- CDHR1 (cadherin related family member 1)
- CEP76 (centrosomal protein 76)
- CFAP68 (cilia and flagella associated protein 68)
- CFH (complement factor H)
- CHRDL1 (chordin like 1)
- COQ8A (coenzyme Q8A)
- CPD (carboxypeptidase D)
- CTF1 (cardiotrophin 1)
- CYLD (CYLD lysine 63 deubiquitinase)
- DCAF10 (DDB1 and CUL4 associated factor 10)
- DNMT3L (DNA methyltransferase 3 like)
- DYNC2LI1 (dynein cytoplasmic 2 light intermediate chain 1)
- EBP (EBP cholestenol delta-isomerase)
- EDA (ectodysplasin A)
- EHD2 (EH domain containing 2)
- EI24 (EI24 autophagy associated transmembrane protein)
- ELAC2 (elaC ribonuclease Z 2)
- EPHA3 (EPH receptor A3)
- EPOR (erythropoietin receptor)
- EXT1 (exostosin glycosyltransferase 1)
- FAM174C (family with sequence similarity 174 member C)
- FBXL12 (F-box and leucine rich repeat protein 12)
- FERRY3 (FERRY endosomal RAB5 effector complex subunit 3)
- FRZB (frizzled related protein)
- GAR1 (GAR1 ribonucleoprotein)
- GREM2 (gremlin 2, DAN family BMP antagonist)
- GRID2 (glutamate ionotropic receptor delta type subunit 2)
- GYS1 (glycogen synthase 1)
- H2BC4 (H2B clustered histone 4)
- HACD3 (3-hydroxyacyl-CoA dehydratase 3)
- HAX1 (HCLS1 associated protein X-1)
- HBB (hemoglobin subunit beta)
- HCCS (holocytochrome c synthase)
- HIGD1B (HIG1 hypoxia inducible domain family member 1B)
- HIGD2A (HIG1 hypoxia inducible domain family member 2A)
- HNRNPA3 (heterogeneous nuclear ribonucleoprotein A3)
- HSD17B11 (hydroxysteroid 17-beta dehydrogenase 11)
- IGF1R (insulin like growth factor 1 receptor)
- IGFALS (insulin like growth factor binding protein acid labile subunit)
- IKZF1 (IKAROS family zinc finger 1)
- IL22RA1 (interleukin 22 receptor subunit alpha 1)
- INHBE (inhibin subunit beta E)
- ISYNA1 (inositol-3-phosphate synthase 1)
- ITGB1BP1 (integrin subunit beta 1 binding protein 1)
- JUN (Jun proto-oncogene, AP-1 transcription factor subunit)
- KAZN (kazrin, periplakin interacting protein)
- KRT4 (keratin 4)
- LDOC1 (LDOC1 regulator of NFKB signaling)
- LSM14A (LSM14A mRNA processing body assembly factor)
- MAIP1 (matrix AAA peptidase interacting protein 1)
- MARS1 (methionyl-tRNA synthetase 1)
- MFNG (MFNG O-fucosylpeptide 3-beta-N-acetylglucosaminyltransferase)
- MLEC (malectin)
- MNAT1 (MNAT1 component of CDK activating kinase)
- ODR4 (odr-4 GPCR localization factor homolog)
- P4HA2 (prolyl 4-hydroxylase subunit alpha 2)
- PCDH7 (protocadherin 7)
- PKP3 (plakophilin 3)
- PLCE1 (phospholipase C epsilon 1)
- PLPBP (pyridoxal phosphate binding protein)
- PPFIBP2 (PPFIB scaffold protein 2)
- PPIA (peptidylprolyl isomerase A)
- PRG4 (proteoglycan 4)
- PSMA7 (proteasome 20S subunit alpha 7)
- PTPN22 (protein tyrosine phosphatase non-receptor type 22)
- PWP1 (PWP1 homolog, endonuclein)
- RAD50 (RAD50 double strand break repair protein)
- RGS5 (regulator of G protein signaling 5)
- SMC1A (structural maintenance of chromosomes 1A)
- SNCA (synuclein alpha)
- TAF1A (TATA-box binding protein associated factor, RNA polymerase I subunit A)
- TANC2 (tetratricopeptide repeat, ankyrin repeat and coiled-coil containing 2)
- TRIM13 (tripartite motif containing 13)
- UBQLN2 (ubiquilin 2)
- UNC93B1 (unc-93B1 regulator of TLR signaling)
- VWA7 (von Willebrand factor A domain containing 7)
- XK (X-linked Kx blood group antigen, Kell and VPS13A binding protein)
- ZNF83 (zinc finger protein 83)
- ZWINT (ZW10 interacting kinetochore protein)

Down-regulated or lower (76):
CENPC, APOOL, CDC42, DCAF8, METTL4, RUVBL1, ADAMTS7, MELK, ARHGDIA, CCND3, PAK6, FKBP4, TMEM97, EXOSC2, HLA-DMA, PSEN1, COPB2, EED, LAX1, PUS7L, BIRC3, DAXX, ATP6V1D, ABCF1, DCAF7,
L1TD1, AFF3, FUT9, BSPRY, ATP8B4, CCT8L2, NOSIP, CPOX, ITGB4, RPAP1, ANXA11, AMZ2, KAT7, CIZ1, DHRS9, CCL22, ALOX5, MPP3, GJB5, EML3, DNM2, ZNF586, FKBP1A, NREP, KLHL21,
L1CAM, ARHGAP25, PSMD10, CALU, ATXN1, ALDH6A1, PXN, HSPH1, EYA2, CXCR6, CAPNS1, GNAT1, NALF2, IGHM, APC2, CD320, AGRN, IGFBP1, BTF3, B3GALT1, ARTN, SUB1, OR2W1, ATP5MJ, SLCO5A1,
HFE
